Set: BRD-K77214780
Species: Homo sapiens
Database: Harmonizome dataset LINCS L1000 CMAP Chemical Perturbation Consensus Signatures
Set type: small molecule perturbation
Association: gene-small molecule associations by differential expression of gene following small molecule perturbation
Measurement: gene expression by L1000 assay

Increased expression (236):
LYRM1, ANOS1, CHAD, DRAM1, PMP2, POLE2, SCN5A, CRIP1, RPL23AP32, RET, ADCYAP1R1, PNMT, APAF1, METTL9, CTSC, FTL, SPINK5, TRH, HLA-DPA1, BDNF, EEA1, PHAF1, CCL2, CENPX, CD34,
CXCL14, PGRMC1, SUB1, SLC35D2, HLA-DMA, ADAMTS8, DMBT1, PHC3, AKT1, KAZALD1, RGS1, H2AC13, RMND1, WFDC1, TBX6, SCIN, PMVK, ACSF2, NLGN1, ESPN, PON2, ZNF639, SNCAIP, RAN, FAT1,
LAGE3, DUSP12, RFTN1, SCNN1B, TBX10, PHB1, GDNF, SGCE, FBN2, MAGI2, KCNA4, GATB, HLA-DRA, IFT52, ASPSCR1, WNT16, RAB40AL, SEMA3G, SLC28A1, P2RX4, HTR5A, RANBP17, LACTB2, VAMP8, KRT33B,
SLC25A12, VIM, LPAR1, HLA-DRB6, TEAD1, NR2F1, PAMR1, H2AJ, EBF2, POT1, FUT2, ARHGAP12, NME4, BMP4, SRR, HPSE2, C1QA, POM121L2, CIB2, RAB8A, NRXN1, ASTN2, UBL4A, CLUL1, LMAN1L,
RXYLT1, GLRB, TRADD, OR2H2, LOC202181, WWC1, MAGED2, GPR143, RAMP3, ZIC4, GPD2, ASMTL-AS1, POP5, DTNA, NEURL1, FRMD4A, KCNC3, LAMA3, ZNF112, OR2B2, FN3KRP, GATC, KLHL1, NOC3L, ADGRL3,
MDK, FBLN5, RNLS, CCDC85C, SEMA4F, MAPK13, DAB2, HEY1, ERCC8, RBPJL, LAMA2, APLNR, LIFR, EMID1, MORC4, RASGRF1, LAMC3, SEC61A2, LUZP2, CST5, CDCA4, HHAT, COQ7, KRT37, FAM114A1,
MRPS30, FGF3, ZNF821, OR3A2, ADAMTS3, GGT5, MPV17, EMP3, GUCY1A2, LRP2, STAB1, SDHA, PLA2G4A, FCGBP, CSE1L, FBXW4P1, MTHFSD, MYL9, DCAF17, NIT2, EGFR, TRIM9, APRT, ADCY3, SNUPN,
DGCR6L, MBTD1, CCDC170, HAUS4, PLAT, BAG1, GSTT2, OSGEPL1, NPY6RP, ZNF23, TEX13A, FOXP3, MRPL17, PRDX4, SIVA1, NMT2, WNT8B, BDKRB1, TMEM267, GNG11, CPA4, PHYH, CACNA1D, ANKRD40, LINC00472,
GOLGA2P5, PRKAG2, ESR2, ENOPH1, PJA1, HAUS7, VSTM4, TCIM, DHRS7, GPALPP1, SMUG1, PROCR, TFB1M, AK2, BCAS1, ADRA2C, KRT1, DENR, HABP4, UBE2K, LGALSL, L3MBTL1, CFDP1, TIMM23, HPGDS,
CDH5, FRAS1, MKRN3, LYPLA1, DENND2B, CHEK2, ANGPTL7, FPGT, PTTG2, ARHGEF15, PDE1A

Decreased expression (206):
ZNF395, PPP1R10, PBRM1, PSMD5, BRD1, ZXDC, CUL3, ERBB4, FRAT2, SLC35D1, NUP133, CAB39, NCOA3, TM9SF2, FNBP1, ZNF668, PIK3R4, PLPPR2, BIK, HMGXB3, GCNT1, RAD54L2, CACNA1H, PRRC2A, ZC3H13,
CYRIA, EGR1, WIPF2, SRF, LEFTY1, ZBTB18, GLG1, CLASP1, PLAA, ZNF24, KHSRP, GMEB1, HMGCR, RPRD2, SAFB2, PER2, BAG6, AGL, MTREX, ATG9A, CYP2C9, NR1I2, CALCOCO1, CTRL, HAO1,
SAMD9, KLC2, PLEKHM2, MACO1, TMEM151B, SCAMP5, SSBP3, DCAF15, SNX27, ATP5F1D, COMP, BTF3P11, CERT1, CERK, PTPRN, LRRC15, AOAH, RAF1, STK38L, VTCN1, RESF1, SUSD6, BICRAL, AMPD2, ULK1,
CXXC1, FOSB, SLC3A1, IAPP, PRR36, AMPD1, CPSF7, AFG2B, ATP2A3, RNF103, TARDBP, RMND5A, TUT7, COL11A1, HIC2, IGFBP2, CMTR1, MKI67, BRD2, GPNMB, SLC38A2, TBC1D8, LRRC47, PROSER1, ATP5IF1,
PRG4, MOK, PABPC4, H2BC21, ZNF232, ELL, RIPOR2, NAA50, RUSC2, ADI1, CALB1, NAT2, MAN1A2, ACTN3, CDC25A, SLC38A1, RNF115, RNF44, CHST4, CRKL, KCNJ6, CSDE1, RXRA, CCN6, JUP,
SHISAL1, KIFC1, MLXIP, CCN5, CYP2C19, ZNF324, UBE4B, RXRB, ZNF204P, TRIP12, PI4KA, AKAP9, ATP2C1, ARID3B, GMDS, TOB2, TRIM26, AHCTF1, PPP2R2A, CHN2, KAT6A, KIAA0930, NOC2L, RPL32, RERE,
C5AR1, DHX16, SCLY, NAXD, FXR2, LPA, ABCC5, DGS2, CBS, PIP5K1C, PAN2, RPUSD2, GLDC, KCNMB2, IL17RA, BAHD1, CNMD, SLC7A8, ZZEF1, NXF3, NEO1, FAM53C, UBR2, AUNIP, IFFO1,
ZNF106, SF3B3, YTHDC1, ZC3HAV1, NUP50, VSNL1, CPSF1, SLC12A6, MRTFA, HSP90B2P, DKFZP586I1420, RPS23, USP25, HERC5, GTSE1, HSF1, PNLIP, PPIP5K1, EFCAB14, MAPK6, GLS2, MAPK14, AMBRA1, C2CD2L, ITGB5,
INTS15, RNF123, TNRC6B, ATG13, POLDIP3, COL5A2
